CRCGN017_MCF10A.WT.HP_24H:A19
Homo sapiens, Harmonizome dataset Carcinogenome Chemical Perturbation Carcinogenicity Signatures

dibenzo[a,l]pyrene 97.23 um perturbation at 24 h in MCF10A.WT.HP (Carcinogenome)

Set type: small molecule perturbation
Association: gene-small molecule perturbation associations by differential expression of gene following small molecule perturbation
Measurement: gene expression by L1000 assay

Increased expression (15):
- ZW10 (zw10 kinetochore protein)
- GATA2 (GATA binding protein 2)
- GPER1 (G protein-coupled estrogen receptor 1)
- MAP7 (microtubule associated protein 7)
- FCHO1 (FCH and mu domain containing endocytic adaptor 1)
- TGFB3 (transforming growth factor beta 3)
- GATA3 (GATA binding protein 3)
- MSRA (methionine sulfoxide reductase A)
- SLC25A13 (solute carrier family 25 member 13)
- PRPSAP2 (phosphoribosyl pyrophosphate synthetase associated protein 2)
- MAP2K5 (mitogen-activated protein kinase kinase 5)
- MICALL1 (MICAL like 1)
- CADM1 (cell adhesion molecule 1)
- GET1 (guided entry of tail-anchored proteins factor 1)
- AGL (amylo-alpha-1,6-glucosidase and 4-alpha-glucanotransferase)

Decreased expression (14):
TXNDC9 NUP93 STXBP2 NGRN S100A8 LRPAP1 GDF15 PPIE CD81 MT2A SCAND1 STMN1 STARD7 EIF5B
